# MGS931 Murine age8wk gastroc mdx Galgt2 overexpression v WT GSE7863

Organism: Mus musculus
Source: Enrichr library SysMyo Muscle Gene Sets
Set type: genes differentially expressed in disease samples or models against controls
Resource: http://sys-myo.rhcloud.com/

Up-regulated or higher (237):
1500009L16Rik, 2900079G21Rik, 2900093K20Rik, 4933404I11Rik, Aard, Adcy2, Adgre1, Ahnak, Ahnak2, Aif1, Aoah, Apol8, Arhgap33, Arhgap36, Arsg, Arxes2, Asns, Atp1b4, B3galt2, B4galnt2, BB557941, Bcl3, Bok, Bst1, C1qa,
C1qc, Ca6, Calhm6, Calml3, Ccl12, Ccl5, Ccl6, Ccr2, Cd52, Cd72, Cd74, Cdsn, Cers6, Ces1f, Chit1, Chodl, Cilp, Clec4a3, Clec4n, Clec7a, Coro1a, Cpne2, Creld2, Crispld1, Csf2ra,
Csf2rb2, Ctss, Cxcl10, Cxcl9, Cyp2e1, Cytip, Cyth4, Derl3, Dleu2, Dnajb9, Dock2, Dsp, Duoxa1, Efhd2, Ephb1, Ephx4, Ero1b, Faap20, Fam171b, Fcer1g, Fcgr1, Fcgr2b, Fcgr3, Fcgr4, Fhl2,
Fkbp11, Fyb1, Fzd10os, Gbp2, Gbp3, Gimap3, Glycam1, Gm12185, Gm13889, Gm20559, Gpr171, Gpr18, Gpr68, Gzma, H2-DMb1, Hck, Herpud1, Hk1, Hsp90b1, Hspa5, Hspb6, Htatip2, Icosl, Ifi202b, Ifi209,
Ifi44, Ifit1bl1, Igha, Ighg2c, Iglc1, Igsf1, Igsf6, Iigp1, Il10ra, Irak2, Irgm1, Isg20, Itgax, Itgb2, Jchain, Kcne5, Kcnn4, Klk1, Klrd1, Krt12, Krt18, Krt8, Laptm5, Lce1f, Lgals3,
Lmo2, Lpxn, Lrrn1, Ltbp2, Ly86, Maged2, Map1a, Mapkapk3, Marveld2, Meox1, Micall1, Mmp2, Mpeg1, Ms4a4b, Ms4a4c, Ms4a6b, Ms4a6d, Ms4a7, Mt4, Mthfd2, Muc15, Mx1, Myf6, Myo7a, Mzb1,
Nab2, Ncf4, Nckap1l, Niban2, Nkg7, Arc, Noxred1, Nrcam, Nucb2, Oas2, Oas3, Oasl1, Oasl2, P2ry10, Pdia6, Pdk3, Phf11d, Pirb, Plac8, Plxnb2, Prph, Prune2, Psat1, Ptger2, Pycard,
Pygl, Rab15, Rapgef4, Rbp1, Retn, Rgs2, Rin1, Rras, Rtp4, S100a13, S100a4, S100a8, Sack1g, Scg3, Scn2a, Sdf2l1, Serpinb1a, Sertad1, Sh2d6, Slc26a7, Slc7a3, Slfn1, Slfn2, Slfn8, Slitrk5,
Sln, Smtnl1, Snhg26, Snord104, Sox11, Sprr1a, Sstr2, Stx5a, Syvn1, Tbc1d31, Tcstv1a, Tdrd9, Tenm4, Tfpi2, Tiam2, Timp1, Tmbim1, Tmem125, Tmem45b, Tmem87a, Tnmd, Trib3, Trim12a, Trim34a, Trim47,
Trim6, Trim7, Ttc9, Tubb6, Tyrobp, Uck2, Wfdc17, Wipf3, Zfp182, Zfp185, Zfp365, Zfp593os

Study: GSE7863
